# Terbinafine

Organism: Homo sapiens
Source: Enrichr library LINCS L1000 Chem Pert Consensus Sigs
Set type: genes differentially expressed after treatment with a drug or compound
Resource: https://maayanlab.cloud/sigcom-lincs/#/Download

Up-regulated or higher (245):
ABHD5, ACKR3, ACOT7, ACTG2, ADGRA3, ADIRF, ADSL, AKR7A2, ALOX5, ANO10, ANXA2, ANXA6, APOBEC3B, AQP3, ARNT2, ATP5F1C, AUTS2, BARD1, BCAP31, BID, BPHL, BRCA1, CACYBP, CANT1, CAST,
CBX1, CCNF, CCT2, CD93, CD99, CDC123, CDC20, CDHR1, CEACAM6, CENPU, CFD, CHGA, CHN1, CKS1B, CLCA4, CNN3, CPA3, CPE, CRIP1, CRK, CSE1L, CST6, CYP4B1, DACH1, DES,
DHRS11, DNAJA3, DNMT3A, DOCK9, DPYSL3, DSC2, EFNA4, EGLN3, EIF6, EMP2, ENO1, EPHB2, ESPL1, FABP6, FANCG, FCGBP, FGFR3, FGL2, FRZB, FXYD6, FZD10, FZD5, G3BP1, GALNT7, GCG,
GDI2, GINS1, GINS2, GPA33, GRWD1, HAT1, HBB, HIC2, HIRA, HMGB2, HNRNPM, HSD11B2, HSD17B6, HSPA8, IARS2, IMPA2, INA, INAVA, INHBB, ITGA5, KCNS3, KIF20A, KLHL23, KRT19, L1TD1,
LAMP5, LAP3, LMNB1, LMO3, LRIG1, LRRC17, LSM5, LYPLA1, MAGEA12, MAGEA3, MAGEA6, MALL, MAP7, MAPK1, MARCKS, MB, MBOAT7, MCM5, MCM6, MDK, MEP1A, MEX3D, MRPL15, MRTO4, MUC2,
MUC4, NBL1, NCAM1, NDNF, NDUFAB1, NDUFB2, NEFH, NGRN, NLRP2, NMU, NPTX2, NR5A2, NREP, NRIP3, NSDHL, NUSAP1, ODC1, OIP5, PBX3, PCSK1, PCSK5, PDGFC, PDLIM4, PDZRN3, PEA15,
PEX6, PFAS, PFKFB3, PFKP, PGAM1, PHF10, PI4KA, PID1, PIP, PLA2G4A, PLCXD1, PLEKHM1, PLIN2, PLK1, PLN, PLXNA2, PNMA1, POLE2, PON2, PON3, PPP1R14B, PPP2CB, PPP3CA, PRC1, PSMB3,
PSMD11, PTGER2, PUDP, RACGAP1, RAI2, RAN, RANBP1, RAPGEF5, RASL12, RBFOX1, RCAN2, RGCC, RIN2, RNASE1, ROBO1, ROR2, RPA3, RPS5, RPS6KA5, RRS1, RTN1, S100A10, SELENOP, SEMA4C, SIX2,
SLC35F2, SMAD1, SNAP25, SNCAIP, SNRPB, SNRPD1, SNRPE, SNRPG, SPON1, SRM, STC1, SUPV3L1, SVIL, SYT1, TAC1, TACC3, TASOR2, TBC1D30, TCF21, TEAD4, TENM3, TENT4A, THAP11, THOC5, TIAM1,
TMEM100, TMEM158, TNNT1, TOX3, TP53BP2, TSPAN12, TTLL12, TUBB6, UBE2C, UFD1, UTP14A, UTP18, VRK1, WDR7, XRCC5, XRCC6, YWHAB, ZG16, ZNF395, ZWINT

Down-regulated or lower (245):
A2M ABHD4 ABHD6 ACSL1 ADAT1 AGRN ALB ALCAM ALDH1A1 ALDH2 ALDH5A1 ANXA1 AOX1 APOC2 APOD AREG ARHGAP29 ARHGEF3 ARID5B ARMCX6 ASNS ASS1 ATF4 AZIN1 BGN
BHLHE41 BICC1 BLNK BRD2 BUB3 C1R C1S C3 CA12 CCL18 CCL19 CCL20 CCN2 CD164 CD2 CD38 CD3E CD44 CDKN1A CEMIP CEP57 CFB CFI CHAC1 CHI3L1
CHI3L2 CPS1 CTSB CTSH CTSZ CXCL1 CXCL2 CXCL3 CXCL5 CXCL8 CYBA CYCS CYFIP2 CYP1B1 CYP27B1 CYP2E1 DAB2 DDIT3 DKK1 DNAJB2 DNAJB9 DSP EPS8L2 F5 FAXDC2
FBN2 FHL1 FMO2 FNBP1 FOLR1 FOXC1 FTH1 FXYD2 FZD6 G0S2 GABARAPL1 GABRP GALNT2 GATA2 GLG1 GNAI1 GOLGA8A GOLGA8H GPER1 GPX3 GPX4 GRAMD2B GRN GSDME GSTM3
GTPBP8 HAMP HERPUD1 HOXC10 HOXC6 HP HSD17B11 IFITM2 IKZF1 IL2RG INSR IPO13 ITGB4 ITPRID2 JAG1 JMJD6 KCNJ16 KCTD5 KDELR3 KLK10 KMO KRCC1 KRT14 KRT17 KRT5
LAX1 LBP LCK LCN2 LGALS3BP LONP2 LRRC32 LTF LYN MAOB MEF2C MET MFAP3L MIA MMP1 MMP7 MMP9 MOXD1 MXRA5 MYB NFAT5 NFATC3 NNMT NOTCH1 NPAS2
NPEPL1 NPIPA1 OGDHL OGT OPTN ORAI3 OVGP1 OXTR PCDH9 PDZK1IP1 PERP PGGHG PILRB PIN1 PLS3 PRKCA PRKCZ PSAT1 PSG5 PTCH1 QPCT RAB29 RAB40B RALGDS RARRES1
RBP4 RCAN1 RDH11 RRAGD RRBP1 RTCA S100P SAT1 SCD5 SDC1 SECISBP2L SEL1L3 SERPINA3 SERPINA5 SERPINB7 SERPINB9 SERPINE2 SESN1 SGK1 SGPP1 SH3GL3 SIRPA SIRT3 SLC67A1 SLC6A12
SLC7A1 SLC7A11 SLC7A5 SLCO4A1 SLPI SOD2 SPEN SPINK2 SRRM2 STOM STXBP1 SULT1C2 TARBP1 TBX2 TCEAL9 TCN1 TESC TFPI2 TGFA THBS2 TIMM9 TIMP1 TLE4 TM4SF4 TM9SF3
TMEM255A TNFAIP3 TNFAIP8 TP63 TRAM1 TSPAN1 TXNIP UGCG VAV3 VEGFA VLDLR VNN1 VTCN1 VWA8 WDTC1 YPEL5 ZBED2 ZDHHC6 ZMAT3 ZNF586
